Set: GSK-864
Species: Homo sapiens
Database: Enrichr library LINCS L1000 Chem Pert Consensus Sigs
Set type: genes differentially expressed after treatment with a drug or compound
Resource: https://maayanlab.cloud/sigcom-lincs/#/Download

Up-regulated or higher (245):
ABCG1, ACP6, AK1, AKR1B10, AKR1C2, AKR7A2, ALDH3A1, ALDH5A1, ALOX5AP, ANKRD11, ANO1, ANXA3, AQP9, ARG1, ASL, ASNS, ASS1, ATF4, AUTS2, BANF1, BCAM, BCL2A1, BCL3, BGN, BIK,
BOP1, C1R, C5AR1, CAPG, CBLC, CBS, CCL20, CCNB1, CCNB1IP1, CD14, CD9, CDH2, CDH6, CDS2, CEMIP, CHAC1, CHI3L1, CHI3L2, CHPT1, CLEC7A, CLNS1A, CLTB, CNBP, COL6A2, COL9A3,
COPS7A, COPZ2, CRYL1, CSTB, CTH, CTSB, CTSV, CXCL3, CXCL5, CXCL8, CYP4F3, DACH1, DACT1, DIRAS3, DMD, DOK5, DSP, DUSP22, EFNB2, EIF3K, EIF3L, EMX2, ENC1, EPHB2, EPHX1,
ERCC1, ERGIC3, ETHE1, EYA2, F3, F5, FAM162A, FBN2, FBXO11, FCN1, FERMT1, FGFBP1, FGFR3, FKBP10, FLG, FLOT1, FOSL2, FOXA2, FOXG1, FPR1, FUCA1, GADD45G, GGH, GINS1, GMDS,
GNAS, GOLIM4, GPI, GPX1, GPX2, GTF2IRD1, HACD1, HAL, HAPLN1, HSD17B4, ID3, IDH3B, IFRD2, IGFBP2, IL1R1, INHBA, ITGB4, ITPA, JAG1, JUNB, KCNJ2, KDELR1, KDM5D, KLF5, KLK10,
KLK6, KLK8, KRT16, KRT6A, KRT6B, LAMC2, LCN2, LGR5, LIF, LMO4, LRRC17, LTBP1, LTBP3, LZTS3, MAGEA6, MAN1C1, MCM6, MET, MLF1, MOXD1, MPPED2, MSLN, MTA1, MUC16, MYH10,
NAMPT, NBL1, NEBL, NINJ1, NPAS3, NPIPA1, NSA2, NSFL1C, NUDT15, NUSAP1, OVOL2, PCK2, PCNA, PEX5, PFKL, PHLDA1, PI3, PKIG, PKM, PLBD1, PLCB4, PLEKHB1, PLXNA1, PMEPA1, POR,
PRMT1, PRNP, PTPRD, PTX3, PUF60, REEP5, RELB, RESF1, RFC4, RNF130, RNF24, RPS4Y1, RPS5, RUBCNL, S100A12, S100A2, S100A9, S100P, SATB2, SCEL, SCNN1A, SERPINA1, SERPINB5, SERPINE2, SH3BP4,
SH3GLB2, SHMT2, SIRT3, SLC23A2, SLC39A14, SLC7A1, SLC7A11, SLCO1B3, SLCO2B1, SLPI, SNCAIP, SNRPB, SNX5, SOSTDC1, SOX9, SPOCK2, TCN1, TENM4, TGFBI, TIMM9, TMEM230, TMEM231, TNC, TNFRSF10B, TNFRSF11B,
TNS3, TOX, TP53, TPI1, TRAF3, TREM1, TRIM28, TRIM29, TYMS, TYRP1, VCAM1, VEGFA, VPS16, VWA8, WT1, ZBED2, ZC2HC1A, ZIC1, ZMAT3, ZSCAN18

Down-regulated or lower (238):
ABCA8, ACSM3, ADCY9, ADGRG2, ADGRG6, ADH1B, ADIPOQ, ADIRF, ADM, ADO, AHNAK, AKAP7, ALCAM, ANXA2, AOC3, APOD, AQP1, AQP3, ARG2, ARHGAP29, ARIH1, ARMCX1, ARNT2, ASPA, ATP5IF1,
AXL, AZGP1, BEX1, BST2, BTG1, C2CD2, C4BPA, CADPS2, CALCA, CALCRL, CAPN2, CASP10, CASP2, CAV1, CCL19, CCR2, CCT2, CD1E, CD36, CD40, CD52, CD8A, CEACAM7, CFD, CHGB,
CHRDL1, CITED2, CLCA4, CLEC2B, CLIC2, CLU, COL15A1, CPB1, CPE, CPM, CR2, CRYAB, CRYM, CTNND1, CXCL11, CXCL12, CXCL13, CXCL14, CYB5A, CYP1B1, CYTIP, DAB2, DBI, DCLK1, DDX3X,
DNAJB4, DNAJC12, DPP4, DUSP5, EAF2, ECM2, EEF1A2, ESYT1, FABP4, FAM13B, FGL2, FHL1, FN1, FOXA1, FRZB, FUBP1, G6PD, GAL, GALNT7, GAS1, GIMAP4, GIMAP6, GLCE, GLIPR1, GNG11,
GREM1, GSTM3, GUCY1A1, HABP2, HLA-DOB, HMG20B, HMGN3, HOXC6, HSPA8, HSPB8, HTATIP2, IFI27, IFI44, IFI44L, IFI6, IFIT1, ISG15, ISG20, ITGA4, ITPR1, JAK1, JCHAIN, JMJD6, KCNS3, KDR,
KYNU, LCP1, LGALS2, LIMCH1, LMO2, LPAR6, LPCAT1, LPL, LSM5, LXN, LY75, MAP7, MCAM, MCTP1, MEF2C, MFSD12, MGP, MSMB, MT1E, MX1, MYBL1, MYLIP, NEFH, NELL2, NNMT,
NPTX2, NPY1R, NR1H3, NR2F2, NR3C1, NRP1, NTRK2, OLFM1, OPN3, ORC1, PARM1, PCSK1, PEG10, PIGB, PIP, PLA2G4A, PLAAT3, PLAAT4, PLAC8, PLEK, PLEKHF2, PLIN2, PLN, PPARG, PPP1R1A,
PPP1R3C, PRDX2, PRKCB, PROM1, PTGER4, PTPRK, QSOX1, RAPGEF5, RASGRP3, RCAN2, REEP1, RET, RNF11, RTN1, SAP30, SAR1A, SCGB1D2, SCGB2A1, SCGB2A2, SCUBE2, SERPINI1, SEZ6L2, SH3BGRL, SLAMF7, SLC15A2,
SLC1A1, SLC2A5, SLC6A8, SLF2, SNAP25, SNX1, SPINK1, SPINK2, SPOCK1, SRGN, STS, STX3, SUCO, SYT1, TARP, TBC1D9, TENT5A, TFEC, TFPI, TMEM140, TOB2, TOX3, TPD52, TPK1, TRAPPC3,
TSC22D2, TSPAN13, TSPYL1, TTC39A, TUBB6, TXNIP, VAMP1, VCL, ZBTB20, ZCCHC2, ZDHHC11, ZFPM2, ZNF652
